Organism: Homo sapiens
Source: Harmonizome dataset LINCS L1000 CMAP Signatures of Differentially Expressed Genes for Small Molecules
Set type: small molecule perturbation
Association: gene-small molecule associations by differential expression of gene following small molecule perturbation
Measurement: gene expression by L1000 assay

Increased expression (104):
- ACBD3 (acyl-CoA binding domain containing 3)
- AGR2 (anterior gradient 2, protein disulphide isomerase family member)
- ALDH18A1 (aldehyde dehydrogenase 18 family member A1)
- ALG5 (ALG5 dolichyl-phosphate beta-glucosyltransferase)
- ARF4 (ARF GTPase 4)
- ARHGEF2 (Rho/Rac guanine nucleotide exchange factor 2)
- ARL1 (ARF like GTPase 1)
- ASAH1 (N-acylsphingosine amidohydrolase 1)
- ASNS (asparagine synthetase (glutamine-hydrolyzing))
- ATF4 (activating transcription factor 4)
- BET1 (Bet1 golgi vesicular membrane trafficking protein)
- BHLHE41 (basic helix-loop-helix family member e41)
- CALU (calumenin)
- CARS1 (cysteinyl-tRNA synthetase 1)
- CDK2AP2 (cyclin dependent kinase 2 associated protein 2)
- CHI3L2 (chitinase 3 like 2)
- CKAP4 (cytoskeleton associated protein 4)
- CLDN1 (claudin 1)
- CREB3L2 (cAMP responsive element binding protein 3 like 2)
- DDIT3 (DNA damage inducible transcript 3)
- DDIT4 (DNA damage inducible transcript 4)
- DNAJB9 (DnaJ heat shock protein family (Hsp40) member B9)
- DNAJC3 (DnaJ heat shock protein family (Hsp40) member C3)
- DUSP5 (dual specificity phosphatase 5)
- EDEM1 (ER degradation enhancing alpha-mannosidase like protein 1)
- EIF2AK3 (eukaryotic translation initiation factor 2 alpha kinase 3)
- EIF4EBP1 (eukaryotic translation initiation factor 4E binding protein 1)
- EPRS1 (glutamyl-prolyl-tRNA synthetase 1)
- ESR1 (estrogen receptor 1)
- FKBP10 (FKBP prolyl isomerase 10)
- FKBP11 (FKBP prolyl isomerase 11)
- FKBP14 (FKBP prolyl isomerase 14)
- GARS1 (glycyl-tRNA synthetase 1)
- GFPT1 (glutamine--fructose-6-phosphate transaminase 1)
- GLRX (glutaredoxin)
- GOLT1B (golgi transport 1B)
- GORASP2 (golgi reassembly stacking protein 2)
- HERPUD1 (homocysteine inducible ER protein with ubiquitin like domain 1)
- HSPA13 (heat shock protein family A (Hsp70) member 13)
- HSPA5 (heat shock protein family A (Hsp70) member 5)
- IFRD1 (interferon related developmental regulator 1)
- ITM2A (integral membrane protein 2A)
- KCNJ15 (potassium inwardly rectifying channel subfamily J member 15)
- KDELR2 (KDEL endoplasmic reticulum protein retention receptor 2)
- KDELR3 (KDEL endoplasmic reticulum protein retention receptor 3)
- KRT7 (keratin 7)
- LRRC59 (leucine rich repeat containing 59)
- MAGED1 (MAGE family member D1)
- MANF (mesencephalic astrocyte derived neurotrophic factor)
- MIR22HG (MIR22 host gene)
- MLEC (malectin)
- MTDH (metadherin)
- NANS (N-acetylneuraminate synthase)
- NFIL3 (nuclear factor, interleukin 3 regulated)
- NUCB2 (nucleobindin 2)
- P4HB (prolyl 4-hydroxylase subunit beta)
- PDIA3 (protein disulfide isomerase family A member 3)
- PDIA5 (protein disulfide isomerase family A member 5)
- PEG3 (paternally expressed 3)
- PGM1 (phosphoglucomutase 1)
- PHGDH (phosphoglycerate dehydrogenase)
- PJA2 (praja ring finger ubiquitin ligase 2)
- PLAUR (plasminogen activator, urokinase receptor)
- PLOD2 (procollagen-lysine,2-oxoglutarate 5-dioxygenase 2)
- PRRC1 (proline rich coiled-coil 1)
- PSAT1 (phosphoserine aminotransferase 1)
- RABAC1 (Rab acceptor 1)
- RAD9A (RAD9 checkpoint clamp component A)
- RGS1 (regulator of G protein signaling 1)
- RRBP1 (ribosome binding protein 1)
- S100P (S100 calcium binding protein P)
- SDF2L1 (stromal cell derived factor 2 like 1)
- SEC13 (SEC13 homolog, nuclear pore and COPII component)
- SEC24A (SEC24 homolog A, COPII component)
- SEC24D (SEC24 homolog D, COPII component)
- SEC61A1 (SEC61 translocon subunit alpha 1)
- SEC61G (SEC61 translocon subunit gamma)
- SERP1 (stress associated endoplasmic reticulum protein 1)
- SFRP1 (secreted frizzled related protein 1)
- SLC1A4 (solute carrier family 1 member 4)
- SLC35B1 (solute carrier family 35 member B1)
- SLC7A1 (solute carrier family 7 member 1)
- SLC7A11 (solute carrier family 7 member 11)
- SNAPC1 (small nuclear RNA activating complex polypeptide 1)
- SPARC (secreted protein acidic and cysteine rich)
- SRPRB (SRP receptor subunit beta)
- SSR1 (signal sequence receptor subunit 1)
- TARS1 (threonyl-tRNA synthetase 1)
- TFF1 (trefoil factor 1)
- TFF3 (trefoil factor 3)
- TMED2 (transmembrane p24 trafficking protein 2)
- TMED9 (transmembrane p24 trafficking protein 9)
- TMEM214 (transmembrane protein 214)
- TMEM45A (transmembrane protein 45A)
- TNFAIP6 (TNF alpha induced protein 6)
- TRAM1 (translocation associated membrane protein 1)
- TRIM16 (tripartite motif containing 16)
- TSC22D3 (TSC22 domain family member 3)
- TSKU (tsukushi, small leucine rich proteoglycan)
- TSPAN13 (tetraspanin 13)
- TVP23B (trans-golgi network vesicle protein 23 homolog B)
- UAP1 (UDP-N-acetylglucosamine pyrophosphorylase 1)
- WIPI1 (WD repeat domain, phosphoinositide interacting 1)
- YARS1 (tyrosyl-tRNA synthetase 1)

Decreased expression (44):
SLC5A3, DUSP3, DPYSL2, PRKACB, INSIG1, NMU, ALDOB, HSPA2, PNMA8A, NREP, MECOM, ANGPT1, SDC1, MAT2A, FGL2, TRDV3, ALB, HLA-DQB1, FABP4, RTN1, TRD, CADM1, CPE, TMEM176B, ADH1B,
ADD3, HSPA8, CAMK2N1, TRIB2, FOXG1, TUBB2A, PEA15, SHB, RAB29, FEZ1, MTSS1, PDGFA, SLC27A3, SUPV3L1, IGF2BP3, RCAN2, IKZF1, ZFP36L2, DENND1B

Gene list: BRD-A17065207_-666_MCF7_6.0_h_10.0_um
